MCF7 ANDARINE 100NM 24H
Homo sapiens, Enrichr library Sciplex Drug Perturbation Signatures 2025

Set type: genes differentially expressed after treatment with a drug or compound
Resource: https://jaspar.elixir.no/

Up-regulated or higher (500):
ABHD12, ABI1, ABL2, ABTB2, ACBD6, ACTG1, ACTN1, ACTR2, ADAMTS19, ADCY9, AKAP11, ALCAM, ALG3, ANKRD27, ANKRD28, ANXA2, AP1G1, AP4E1, APPBP2, APRT, ARHGAP24, ARHGAP35, ARHGDIA, ARHGEF3, ARID2,
ARIH1, ARRDC1, ARSG, ARTN, ASAP2, ASH1L, ATG7, ATMIN, ATOSA, ATP1A4, ATP2A2, ATP5F1E, ATXN7, AUTS2, BABAM2, BCAS2, BCAS3, BICD1, BICRAL, BIRC6, BLTP2, BRCA2, BSG, C2CD5, CA12,
CALM1, CALM2, CALR, CAMK2G, CAMSAP2, CANX, CAPNS1, CASP8, CBFA2T2, CBX3, CBX5, CCNE2, CCNY, CCT5, CCZ1B, CD151, CD55, CD81, CDH18, CENPB, CERS2, CHD7, CHPF, CLASP1, CLDN7,
CLOCK, CLTB, CLTC, CLU, CMYA5, CNKSR3, COL18A1, COMMD10, COPG2, CPNE3, CRYBG1, CSDE1, CSNK1A1, CST3, CTCF, CTDSPL2, CTSA, CTSD, CTSH, CUX1, CYB561, CYB5B, CYBA, CYP20A1, DAG1,
DDB2, DDX1, DDX46, DDX56, DFFA, DHCR24, DHCR7, DHX37, DIAPH2, DIDO1, DMWD, DNAJC5, DNM2, DOCK1, DOP1B, DPY19L3, DSCAM, DTNA, DTNB, DYNLL2, EDF1, EEF1A2, EEF2, EHMT1, EIF3A,
EIF3B, EIF4G3, EIF5AL1, EMP2, ENAH, ENO1, EPB41L5, EPS15, ERBB4, ERG28, ERP44, ESD, ETFA, FAF2, FAM120A, FAM133B, FIGN, FKBP4, FLAD1, FLNA, FLNB, FLOT2, FMNL3, FNBP1, FOXK1,
FPGS, FTH1, FUT8, G3BP2, GALNT10, GALNT6, GAPDH, GAPVD1, GDE1, GFPT1, GLIS3, GLRA3, GMPS, GNA11, GNA13, GNAS, GNB5, GOLGA4, GPAM, GPHRA, GPR137, GPRC5A, GTF3C2, GTF3C4, HAX1,
HDAC2, HEATR6, HIF1AN, HIPK2, HIPK3, HNRNPAB, HNRNPF, HOMER1, HPCAL1, HSP90AB1, HSPA8, ICE2, IDS, INTS1, IPO4, IPO8, IREB2, ITSN1, JAK1, KANSL1, KDELR1, KEAP1, KIAA0232, KIAA0319L, KIF13A,
KIF3B, KPNA6, KRT19, KRT8, KRT80, KTN1, LGALS3, LNX2, LOC112694756, LONP2, LPP, LRP1B, LRRC59, LSM14A, M6PR, MACROD2, MAP2K2, MAP4, MAP4K3, MAP7, MAPK9, MAST2, MAVS, MBOAT2, MBOAT7,
MCC, MDGA2, MDH2, MDM2, MED13, MED27, METTL2A, METTL8, MGAT5, MICU1, MISP, MLLT10, MROH1, MRPL11, MRPL13, MRPS18B, MRTFA, MSI2, MTCL2, MTHFD1, MYBL1, MYL6, MYO19, MYOF, NAP1L1,
NBEAL1, NCOA1, NCOR2, NEBL, NF1, NFATC2IP, NINJ1, NIPBL, NOL10, NPDC1, NPLOC4, NPM1, NR4A2, NRCAM, NSD1, NUP54, OAZ1, OS9, OSBPL10, P4HB, PAIP2, PALB2, PAPSS2, PARK7, PATJ,
PBRM1, PBX1, PBX3, PCBP2, PDE4D, PDXDC1, PGCKA1, PHACTR2, PHF14, PHTF2, PI4KB, PICALM, PIGL, PIP5K1A, PITPNC1, PKM, PKN2, PLCB1, PLEKHB2, PLP2, POGK, POLA2, POLG2, POLR1A, POLR1D,
POTEF, PPM1D, PPP1R12B, PPP3CA, PPP6R2, PRMT5, PRPF40A, PRPF8, PRR14L, PRRT3, PSMA3, PSMD2, PTGES2, PTK2, PTPN13, PTPRA, PTPRK, PTTG1IP, PXDN, QKI, QRICH1, QRSL1, R3HDM1, RAB11FIP3, RAB14,
RALGAPA1, RAP1A, RASGRP1, RBBP7, RBM12B, RBM3, RBM47, RBPMS, RCOR1, RDH11, REST, RFWD3, RHOA, RNASE1, RNASE7, RNF130, RNF216, RNF38, RNF40, RO60, ROCK1, ROCK2, RPL13A, RPL14, RPL15,
RPL19, RPL21, RPL27A, RPL28, RPL30, RPL34, RPL35, RPL35A, RPL36, RPL37A, RPL39, RPL4, RPL6, RPL7, RPL7A, RPLP0, RPLP1, RPLP2, RPN2, RPS11, RPS12, RPS15, RPS16, RPS17, RPS19,
RPS2, RPS21, RPS25, RPS27, RPS27A, RPS28, RPS29, RPS3, RPS5, RPS6, RPS8, RPS9, RPSA, RSBN1, RSL24D1, SAV1, SCFD2, SDC4, SDCCAG8, SEC24B, SEC63, SECISBP2L, SEMA5A, SERBP1, SESN1,
SET, SFPQ, SFTPA2, SH3D19, SIL1, SLC12A2, SLC25A29, SLC25A36, SLC26A2, SLC38A1, SLC39A1, SLC39A11, SLC39A6, SLC9A1, SLC9A8, SMAD3, SMARCA5, SMC1A, SMC3, SOS2, SPNS1, SPTLC1, SQSTM1, SRPK2, SRSF3,
STARD13, STIP1, STON2, SUMO2, TACC1, TBC1D5, TBC1D8, TCEAL4, TCF7L1, TCF7L2, TENM3, TENT4B, TESK2, THOC1, TIGAR, TK1, TKT, TLK1, TMED10, TMEM141, TMEM164, TMEM184B, TMEM64, TMOD3, TNFRSF12A,
TNRC6C, TOMM40, TOP2A, TOP3A, TOP6BL, TPR, TRAM2, TRIM33, TRIM37, TRIM62, TRIP13, TRPS1, TSC22D2, TTC3, TTF2, TUT7, TYSND1, UBAP2L, UBE2D2, UBE2K, UBL4A, UBXN4, UFL1, UGGT2, UNK,
URM1, VOPP1, VPS37C, WBP11, WDR4, WWOX, WWP1, XIAP, XKR6, XPNPEP3, XPO1, XPO4, YARS1, YWHAB, YY1, ZBTB11, ZCCHC14, ZFP36L2, ZFR, ZKSCAN1, ZNF217, ZNF609, ZNF623, ZNF804B, ZRANB3

Down-regulated or lower (495):
NHS, JUP, PRLR, EP400, SMG6, PCED1B, BCAS1, MGP, SEC23IP, GFRA1, RBFOX2, TRIP12, SNX14, GLYR1, TOP2B, GLCE, IER2, ZNF148, PDE7A, MAGI3, NDUFS4, SIN3A, NCAM2, MKI67, RNF13,
ANKIB1, ATRX, GRB2, POLR2A, MORF4L1, FBXO28, BCL2, GTF2IRD1, HDLBP, PMP22, NAA15, GNGT1, RYBP, PARD6B, EVPL, AK1, AP4S1, ACTR10, WAPL, KMT2A, DNAJB6, APP, CAPN7, COX8A, CADM1,
HMGB1, SMAD5, CENPF, SUCLG2, RAB10, PFKL, GPATCH8, NRIP1, CPSF6, PPP6R3, BRIP1, KIF4A, PLCB4, IQANK1, SOX4, PSEN1, SLC19A2, FBXL20, UBL3, TTLL10, ARHGAP32, MECOM, USP34, TAF4, ARID1B,
PTBP2, PDE8A, ZMPSTE24, TAPBP, RNASE3, IFI27, BRD3, STRN3, STX8, ANKS1B, NT5C2, PDS5A, ECE1, DLG1, LCOR, IFI6, UBR5, GREB1L, SKA2, KDM5A, RPL12, UBR4, BTBD7, KIAA1217, POLDIP3,
MMS22L, NUMB, TCERG1, SEC31A, MED12L, AKAP13, LRBA, REPS1, PPM1K, GDI2, STAT1, ZNF652, LGALS3BP, PRKCI, SYT1, SEMA3C, OSGEP, COPB1, NEDD9, NDUFS6, PSMD5, BICDL1, INTS2, TRIQK, RAD51B,
NAALADL2, SMURF1, KCMF1, ZNF785, VAPA, RAB3GAP1, RXRA, VKORC1L1, PLOD2, KDM2A, BTRC, RBM15, AGO2, NOP58, MTSS1, ESR1, ITPRID2, KMT2C, REV3L, MARCHF6, VPS8, USO1, HERC1, CALCR, GREB1,
SLK, MAGED1, EXOC6B, EIF2AK2, KNTC1, TRAPPC9, SRP54, NR2F2, HECW2, NFKB1, CERS4, TRIP11, SIRT1, CTNNA1, EIF4B, KATNIP, MYH14, SS18, GPHN, FZR1, B4GALT1, RPS6KB1, JMJD1C, IFITM3, TMEM65,
CREBBP, ICMT, EVL, TECPR2, NUFIP2, ALDH6A1, JARID2, SPPL2A, NECTIN2, TANC2, PSME4, PRKCE, LDLR, DNA2, SPATA13, NDE1, ERO1A, ADGRL1, PIP4K2A, ASPM, SETD2, TRPM7, AFDN, TMEM59, KRCC1,
MCM3AP, ZNFX1, HACD2, PPP1R13B, TBC1D9, RPS20, ACTN4, HMMR, CCSER1, CENPE, CD63, GLG1, PIK3R1, USP6NL, RNASE12, HELZ, ANKRD17, IGF1R, IFNAR1, MAPT, SELENOI, CCN5, CYP1B1, AFF1, PDLIM7,
DSPP, RALGPS2, THSD4, TUBD1, RUNX1, HSP90AA1, RCC2, BRAF, CENPP, IGFBP5, SIPA1L1, HDAC8, CHD9, IPO7, UBC, INSIG1, PHIP, RC3H2, NOS1AP, COIL, MREG, RB1CC1, RERG, BZW2, FRYL,
ADAM17, ZNRF1, WDR26, HIF1A, SPPL3, MYO5B, ASCC3, SETDB1, ARPP19, PHC3, LARP4B, HMCN1, SMYD3, RBMS1, TC2N, RBM8A, THOC2, KPNA2, PLEKHA5, H2BC5, ROBO1, RERE, NSMCE2, STK24, PGP,
NIPAL2, PRKAG2, ABHD2, CTNNBL1, HIPK1, TFF1, BTBD1, PA2G4, RBBP4, DENND1B, MBTPS1, TIMCC, WDR62, CDK19, RANGAP1, ZFP36L1, TYW1, GRHL1, ARFGEF1, SENP6, MPP7, HSPA9, NCOR1, YWHAZ, CCNI,
HDHD3, FAM13B, GOLGB1, LMNA, IRS2, EPHA4, CCSER2, NHP2, PPDPF, UACA, DNMBP, CDT1, TET2, METTL15, DARS1, RALGPS1, PCM1, HECTD4, PPP1R21, SSR2, WWC2, ANKRD50, NAV1, CFAP44, TPX2,
GNAI2, UBE3D, CLSTN1, NCOA3, ZER1, PARD3, SLC11A2, CCND1, TAF2, ZDHHC9, ARHGEF10L, LARGE1, ERGIC1, ZC3H4, STIM2, RABGAP1, ZC3H14, WDR73, SLC16A6, LURAP1L, MAML3, MIDEAS, PTMA, GATAD2B, XPO6,
H6PD, PPP6C, TRERF1, SERINC1, SERPINB6, SMG1, SLC6A14, USP32, TPM1, TOGARAM1, ISG15, TUBB4B, FOXP1, ABHD18, NFAT5, TIAM1, GLCCI1, PUM2, TPST1, AK7, ATP5MG, CNNM2, MLEC, SLC24A3, GDNF,
LRCH3, HEXD, WEE1, PPP2R5E, PRR11, PRMT2, ANO10, HNRNPUL1, TAOK3, TBL1XR1, UTP20, METTL16, GIPC1, RGS6, ZCCHC7, FMN1, CTBP2, MKLN1, RABEP2, HSPB1, PACS1, SCAF8, CAPZA1, ARHGAP1, PDCD4,
ZZZ3, CHD6, SIDT1, PCLO, HAT1, REV1, SIPA1L3, ZC3H13, CAPZB, SULF2, JPT1, TPM4, SGCG, HS3ST3A1, MZT2A, EMCN, RPS14, RAB31, OSBPL8, DEGS2, CPEB2, HEATR5B, VPS13D, HIVEP3, CTNND2,
CEP95, TSC22D1, SPG11, NPAS3, UPF2, MYH9, ANP32B, ZFYVE1, WDFY2, MCM3, UVRAG, GNA14, PPHLN1, MRTFB, PTBP3, SUMO1, GOLGA2, PRRC2B, MON2, ATE1, BLTP1, BPTF, GPC6, CMSS1, IPO9,
RBM39, MGME1, DCAF5, POGZ, MBTD1, NALF1, BCL2L1, TTC6, VMP1, SKIL, SERINC5, CSTPP1, GLO1, DHX15, UBE2E2, VPS13B, HECTD1, PIEZO1, GATA3, SYNE2, CEP55, SLC35E3, CCNK, ACACA, MBD4,
SCUBE2, UBE4B, FOXN3, PRKCA, RAB22A, DHX36, ABCB9, ABHD17B, HDGFL3, THBS1, SH3BP5, CCT7, ITGB4, NEO1, SUZ12, BBX, TPRN, H1-10, GSE1, PDSS2
